Gene list: CPC007 A375 24H-BRD-K83213280-10.0
Species: Homo sapiens
Database: Enrichr library LINCS L1000 Chem Pert
Set type: genes differentially expressed after treatment with a drug or compound
Resource: https://clue.io/

Up-regulated or higher (64):
ABCA5, ACTG1, ALG12, ARFIP2, ARHGAP25, ARL4C, ASRGL1, ATAD2, ATP2B1, ATP6V0A2, C2CD5, CAT, CCND1, CCNH, CELSR3, CEP76, CHD5, CHEK1, CIB2, CNDP2, COCH, COX7C, CPD, CYP2E1, DAP,
DDX31, DNTTIP2, DPM2, EEF1D, EFNB1, ERLIN1, GABRA6, GAR1, GFAP, GRID2, GRM4, GYS1, HHLA1, HSD17B11, IGFBP1, ILF2, KIR2DS2, MFNG, NOX4, NPAS2, NR0B1, NR0B2, NRG1, P4HTM, POLR1HASP,
RBM6, SLC27A3, SLC29A1, THAP11, ZNF839, ZNF84, ZNF93, ZNHIT1, ZNRF4, ZP2, ZPBP, ZRSR2, ZZEF1, ZZZ3

Down-regulated or lower (51):
AKR1C1, APOC4, ARID1A, ASGR2, ASPH, BMP7, BNC2, BPESC1, CCNC, CD86, CIAO1, COPZ1, CPSF7, CTSE, CXCL2, CYP2U1, DDX3X, DNAI2, DRAP1, G6PC2, GABRR2, GAPDH, GATA3, H3C8, HDGFL3,
HEATR1, HGD, HNF4A, ISL1, KCNA6, MAP4K5, MMP2, NMRK1, NPEPL1, NUDT21, NUDT7, PAPPA2, PDE4DIP, PIP4K2B, PPP1R9A, PPP2R5A, REEP4, RPA1, RREB1, TNPO2, ZSCAN18, ZSCAN2, ZWILCH, ZWINT, ZXDB,
ZXDC
